# Zomepirac-2.8 mg/kg in Saline-Rat-Liver-5d

Organism: Rattus norvegicus
Source: Enrichr library DrugMatrix
Set type: genes differentially expressed in rat or human cells and tissues after a compound
Resource: https://ntp.niehs.nih.gov/drugmatrix/

Up-regulated or higher (314):
Tmem38b, Ndufs2, Sec11a, Nherf1, Gsr, Ppa1, Chchd3, Psmb7, Adhfe1, Akr7a3, Dnaja2, Slc10a1, Pfkfb1, Pigu, Slc2a2, Arl6ip5, Fcna, Emc3, F5, Cyp2c22, Apcs, Pdcd6ip, Lrpprc, Ran, Sult1a1,
Sdhb, Mbl1, Nipsnap3a, Ndufa5, C3, Nme2, LOC366772, Prdx1, Serpina3n, Fahd1, Cpt1a, Gda, Gys2, Hspa8, Oas1k, Pcbp1, Lipc, Amacr, Rpl39, Mgst1, Nap1l4, Mtss1, Gchfr, Ltap1, Aldh3a2,
Tars1, Hacl1, Grhpr, Acaa2, Sdc2, Selenof, Proc, Asgr2, Tbca, Gdf15, Trak1, Lrp11, Fmo5, Acadvl, Gne, Akap4, Cxcl1, Cox18, As3mt, Tm9sf4, Nrbp2, Cmpk1, Ang, Cct2, Hsd17b2,
Hprt1, Pyroxd2, Urah, Rmdn3, Vegfa, Mrps33, Galnt2, Plau, Abca8a, Hmgb1, Ivns1abp, Retreg1, Tpt1, RGD1564906, Mst1, Tmem14c, Rpl35a, Papolb, Chpt1, Serpina3m, Gnpnat1, Rps17, Ahcy, Tspan12, Prdx4,
Esd, Hmgn1, Khk, Ptpn11, Fth1, Ldha, Ppp2r5e, Apoc1, Med23, Srd5a2, Jade1, Ndufv2, Bet1, Ctsh, Retsat, Trappc6a, Gstm1, Aifm1, Slc22a7, Tacr1, Rpl29, Slc2a9, Eef1b2, C1qa, Psma6,
Ppp1cb, Spp2, Cdv3l1, Zeb1, Eif4a1, Vtn, RGD1561181, Timm10, Lamtor2, Gch1, Cdc50a, Ugdh, Usp33, Ephx1, Ugp2, Atp5mc1, Pold4, Tns1, Septin2, Nupr1, Marchf6, Ldhal1, Herpud1, Apoa1, Itpa,
Uqcrc2, UGT1A6, Sdhd, Fh, Aspg, Mrps30, Ndufb8, Pkp2, Abhd2, Atp5f1a, Mdh2, Rps15, Hadh, Slc25a30, Selenop, Popdc2, Pts, Zfp638, Farsb, Epb41l5, Myd88, Unc50, Ubl3, Inmt, Psma2,
Usp18, Sorbs1, Fahd2a, Stt3b, Ube2b, Ethe1, Rpsa, Rdh14, Acsl4, Mrps35, Nae1, Kdelr2, Pon1, LOC120101643, Net1, Tfam, Snx5, Cyp3a9, Tmem208, Sec23b, Akr1a1, Fgb, Tagln2, Dusp11, Mgat4b,
Osgin1, Chdh, Decr1, Tuba1b, Ddc, Pabir1, Dnajb9, Urod, Azgp1, Cd302, Tmem205, Eif2s1, Hadhb, Itih4, Stard10, Auh, Ftcd, Xpo1, Fabp7, Hmga2, Rpl23, Ccs, Mrpl16, Rps10, C1qbp,
Pnpt1, Mrps23, Cd3d, Washc3, Tgoln2, Glyatl2, Sar1b, Ppp3r1, Scp2, Hdip1, Pmvk, Serp1, Pfdn5, Arg1, Asgr1, Nifk, Tmem256, Eif5, Fabp1, Rps3a, C13h1orf115, Ndufs7, Erlin1, Icam1, Atp6v1f,
Itih3, Cmbl, Derl1, Hsd17b10, Ptcd3, Stat3, Ets2, Rpl32, Adora3, Glul, C4bpb, F10, Grpel1, Churc1, C2, Gcgr, Rpl10, Ugt2b15, Zc3h15-ps3, Cdh17, Cyp1a2, Bri3, Abcb11, Wdr13, Klkb1,
Lcat, Cyp3a23-3a1, Mrps7, Gsta2, Ephx2, Pnpla2, Ccl22, Rida, Vps29, Mpc1, Sds, Tmem135, Atp6v0b, Prkd3, Rmnd1, Mcee, Nqo1, Rps7-ps20, Ndufs6, A2m, Tp53i13, Bnip3l, Rpl18, Ufl1, Timm8a1,
Akr1c3, Srd5a1, Glrx3, Vps4a, Vdac3, Mat1a, Cfi, Zfand6, Pc, Glod5, Rbis, Ca3, Rbbp7, Hspa5

Down-regulated or lower (286):
Alas1, Rpl10a, Swi5, Plk2, Ndufb11, Haao, Mrps5, Slc22a18, Abat, Cyb5a, Tram1, Prph, Cp, Slc25a25, Cops9, Cpn1, Tcp1, Atp5mf, Canx, Psma5, Cpb2, Gamt, Zfp36, Naxe, Pdia5,
Hebp1, S100a16, Smad5, Macrod1, Sigmar1, Isca2, Fads1, Dapk1, Col18a1, Arhgef19, Dgat2, Hoga1, Cyp3a18, Phb2, Pgap6, Gabarap, Pnp, Sumo3, Tmed2, Vps51, Asic3, Apoa5, Hnrnpm, Acp2, Uqcrh,
Ssna1, Ctsc, Gnmt, Bckdhb, Cdh1, Tubb4b, Otc, Adh1c, Adipor2, Gbe1, Stmp1, Babam2, Serpina10, Eef2, Cyp7a1, Ivd, Acox2, Rnase4, Kynu, Adi1, Tsku, Clu, Rnf139, Gldc, Serping1,
Ppp2r1b, Csad, Nsdhl, Tat, Hspb8, Pnrc1, Psma4, Mif, Hmgcs1, C1qc, Arap1, Cth, Napa, G0s2, Slpi, Selenbp1, Pcyt2, Clpx, Paxx, Prelid1, Phlda3, Sc5d, Lage3, Sparc, Prkci,
Cyp2c6, Rbm8a, Agpat2, Ctdsp1, Pttg1ip, Cideb, Acox1, Slc25a10, Comt, Cnppd1, Dstn, Sorbs2, G6pc1, Aif1, Dnase1l3, Sap18, Atp5po, Nrep, Mterf4, Acsl1, Gckr, RT1-Da, Map2k5, Tmem176a, Tmt1a,
Srrm2, Kctd6, Rars2, Slc27a2, Pdrg1, Creg1, Plac8, Katnbl1, St3gal6, Crem, Hspe1, Lamp2, Insig2, Rnaset2, Pck1, Mpp1, Csrp1, P4hb, Hp, RGD1565157, C4bpa, Sert1, Lyve1, Acaa1b, Psmg1,
Ces1c, Sptbn1, Psmc1, Acta2, Fbxw5, Rab38, Pgrmc1, Nr1h4, Sod2, Pah, Mvd, Tprg1l, Dcxr, Pxmp4, C1h11orf58, Kcna2, Acyp1, Plpp3, Txn1, Ei24, Cyp2c11, Klf9, Psmb4, Apoa2, Crot,
Hrg, Cyp51, Fasn, Ndufb7, Snw1, Dhtkd1, Acads, Dab2ip, Shmt2, Agt, Sephs2, Rpl6, Oaf, Pgrmc2, Rcbtb2, Hal, Alb, Ccz1, Pkdcc, Camk1, Pdia3, Ier2, Tmed9, Sult1b1, Ufsp2,
Ppp1r3c, Mtarc2, Apoe, Nit1, Akr1c14, Rpl12, Tsc22d1, Atp5mc2, Rbp1, Pigr, Abcc6, HSD3B, Nubp1, Abhd14b, Sult1e1, Nptxr, Ctsd, Supt16h, Ccl6, Rps6, Gstt3, Serpina3c, Cdo1, Nedd8, Upb1,
Orm1, Ibsp, Hao2, Dcaf4, Tollip, Rnf10, Adtrp, Fetub, Peli1, Avpr1a, Akr1d1, Zfp36l1, Acadl, Serpind1, Dhrs3, Atp5mc3, Psma1, Mtarc1, Tmem97, Pemt, Cebpa, Adamts1, Pdia4, Psmb9, Rps20,
LOC302085, Abhd8, Prodh2, Rad23b, Inhbe, Polr2i, Gjb1, Atp5pb, LOC100910973, Jun, Pkig, Arf5, Echs1, Pdk2, Asb8, Sod1, Cbs, Ddx6, Atp5f1d, Rab5if, Eci3, Stac3, Tst, Gck, Msmo1,
Gc, Cdc42, Reep6, Copz1, Rarres2, Depp1, C9, Btg2, Cyp2a2, Pklr, Slc38a2
